Organism: Homo sapiens
Source: Enrichr library LINCS L1000 Chem Pert
Set type: genes differentially expressed after treatment with a drug or compound
Resource: https://clue.io/

Up-regulated or higher (86):
KRT81, INHBA, DHRS3, GPR137B, TPD52L1, SLC7A1, GREM1, NARS1, SERPINA3, ZEB1, CBS, MARS1, PDE8B, WARS1, GLUD1, EIF4EBP1, TFF1, KRT7, CARS1, LPL, SLC7A11, MT1M, MAMLD1, ALDH1A1, MMP7,
CRISPLD2, COL11A1, LMCD1, MSMB, GPC4, MLPH, ZMYM2, SRC, ASNS, APOC1, TCIM, TF, ATF4, MT1E, TGM2, AP1S2, MT1H, PDLIM5, DDIT4, WIPI1, PHGDH, CYP1B1, YARS1, PCSK1N, SNHG32,
PSAT1, FOLR1, SIK1, CDK19, KRT5, GAS1, AKAP12, SLC1A4, MDK, SERPINB1, PHLDA1, PDCD4, APOD, BBOX1, PCK2, SARS1, DBN1, THBS1, SERPINA5, RBP1, GLS, GARS1, ARHGEF2, MYO10, IARS1,
NQO1, MT1F, NXN, MTHFD2, RBP4, EPRS1, PLAC8, MOCOS, CHST15, TSC22D1, ELOVL5

Down-regulated or lower (48):
HMGCR, GPR37, CA12, S100A4, PCSK6, TAGLN2, SHC1, COL1A2, HSPB8, RGS5, PAICS, MCAM, EGLN3, SPINK1, CLEC11A, SKP2, H2AX, AUTS2, FZD5, PTHLH, SELENOW, SQLE, ARG1, MCM5, COL3A1,
HMGCS1, SORL1, SPARC, KLF4, GJA1, IDI1, FABP5, KRT1, F13A1, CD34, FDFT1, CHCHD7, PLAGL1, HOPX, TFPI2, CX3CR1, SPRR1A, PLS3, HSPA2, FAR2, IMPA2, ENO1, IGF2BP3

Gene set: LJP009 HEPG2 24H-RAF 265-0.12
